Organism: Homo sapiens
Source: Harmonizome dataset CMAP Signatures of Differentially Expressed Genes for Small Molecules
Set type: small molecule perturbation
Association: gene-small molecule associations by differential expression of gene following small molecule perturbation
Measurement: gene expression by microarray

Increased expression (98):
CD70 KLHL28 RTN2 THBD GSTA3 SLC67A1-AS DMTN SH3GL3 RAB6B FBLN1 PDE4C MYL12A CDK18 TRIO HNRNPH1 FH CCDC121 HYAL1 SLC2A5 BUB1 UTRN MED16 SIGLEC8 SIX2 NTRK2
THAP9 GRB7 EPM2A STMN1 PHLDB1 SLCO3A1 OLFML2A MFN2 YIPF4 SLC49A3 DOK4 NFAT5 SAMSN1 RYR2 SRD5A3 TGFBR2 UCN MR1 POM121L2 GABRD KDM5A PVR CRMP1 SDHB COX6A2
ZC2HC1C SOX10 IL11 MYL4 BAX IFT54 SEC14L5 FGFR1 CTSF GLIPR1 LAMC2 CDC14B SPOCK2 IL1B PAFAH2 MYL10 RPL35A DCAF15 PPP1R9A CFHR4 GM2A CCR2 XDH SEMA3F METTL16
CSF1R PIP5K1A TRIM3 SH2D2A PACS1 RPS6KA2 CAPN5 VDR ZFP36L2 RFX2 FUT6 TINF2 QPCTL AP1S1 BLZF1 IGLV3-19 PSD4 SWAP70 ARTN TNFRSF11A RO60 BRF1 ALDH2

Decreased expression (98):
TMSB15A, C1orf159, MNX1, NIPAL2, VAX2, SULT2B1, CCNO, AHDC1, LRP3, TAOK1, LZTS3, RPS6KA4, SLC25A28, BRPF1, ZNF574, RFNG, TSPAN1, CRELD1, ACTL8, SIGLEC15, CYP26A1, IFT22, PROS1, DSCAM, ONECUT2,
LHX6, CLCN2, CBX8, SLC29A3, VEZT, DNMT3A, MAP3K1, NPIPB3, FAAP24, PSKH1, NECAB3, CNGB3, SLC2A8, KDM5C, CXADR, PLEKHO2, H2AC13, ZNF747, CEBPA, PLCXD1, LAMA3, TRPM4, DBF4B, MITF, NOL12,
ANXA2P3, IRF6, TCP10L3, ATAD5, SCMH1, PARP16, RPL10L, MXD3, MBIP, A1CF, CPTP, MOSPD3, H1-0, CORT, CHKB, GFOD1, NOCT, ZFAND3, BCORL1, PAFAH1B2, RNF126P1, ZNF34, SLC25A23, L2HGDH, XKR8,
SEMA4D, SPAG4, FURIN, ATP8B1, CTNNBIP1, DHX57, RAB20, NCALD, FLNB, FBRS, SCN1B, HYI, ZNF205, FYCO1, VGF, SMAD7, H2AC14, TAF4B, ZNF639, HPS6, ACSL4, GAB2, ENTREP1

Set: monocrotaline-2749
